Organism: Homo sapiens
Source: CM4AI KOLF21J CRISPRi Gene Perturbation Atlas, Harmonizome

Up-regulated genes (213):
ABHD4, ADGRF5, ADGRG1, ADRA1A, AHSG, AKAIN1, ALDH3B2, ALLC, AMN, ARHGAP9, ARHGEF15, ARPIN, ASAH2, ASB4, ASMT, B4GALNT2, BAHCC1, BLTP1, BMX, BNC2, BNIPL, BRCA1, C10orf67, C18orf63, C20orf144,
C20orf204, C2CD2L, C8orf74, CACNG3, CARD18, CBLIF, CBLN3, CCDC89, CCL19, CCNI2, CD48, CD55, CDC14A, CEP135, CERCAM, CFAP45, CFAP61, CFB, CFP, CHRNG, CIMAP1D, CLDN5, CMYA5, CNOT10, COX6A2,
CPB2, CPO, CPSF4L, CXCL13, CXXC5, CYP3A43, DAPL1, DCST2, DCTN5, DEFB1, DEXI, DNAAF1, DPH6, DRC5, DSPP, DUXB, EIF2B4, ENTPD8, EPCIP, ERN2, ERVFRD-1, ERVW-1, F11, FAM131C, FAM177B,
FBXO15, FCER1G, FGFBP1, FOXN4, GALR2, GCNT3, GEMIN2, GK3, GNGT2, GNRH1, GP5, GPR83, GPRC6A, GRAPL, GRIN1, GRM6, H2BC7, HBM, HJV, HMCN1, HS3ST4, ICA1L, ICAM2, IDUA, IER5L,
IFNGR2, IL2RB, IL4I1, IL7R, IRGM, ISL2, ITPKA, KASH5, KCNK15, KCNK18, KHDC3L, KIF12, L1TD1, LAMB3, LCN15, LHFPL7, LIX1, LOXHD1, LRRC32, LY6H, LYPD1, MAGIX, MAS1, MBD1, MBD2,
MBNL3, MISP, MLANA, MYBPHL, MYLK2, MYO1A, MYZAP, N4BP2, NAGA, NKPD1, NLRP1, NOTCH2NLB, NPY4R, NUTM2B, NXPH4, OR6B1, PADI1, PAQR7, PATE2, PAX3, PAX9, PCED1A, PDCD1, PDILT, PENK,
PFKFB1, PHOSPHO2, PIGZ, PLCL1, PRG2, PRR22, PTPN22, PTPRQ, RNF113B, RNF17, RNF227, RORB, RUMY3, S100A3, SGCG, SHC2, SHC4, SIM1, SLC26A1, SLC2A4, SLC31A2, SLC51B, SLCO1C1, SMIM31, SMYD1,
SPAG6, SPATA31A6, SPDYC, SPEM1, SPI1, SPMIP7, SRL, SSTR1, SULT1A3, SYT7, TBX10, TEX53, TGFBR3, TLE6, TMC2, TMC8, TMEM254, TMEM31, TMIE, TMPRSS3, TNFRSF19, TNFSF13B, TNFSF15, TRAT1, TRPM8,
TRPV3, USP33, UTS2B, VPS16, VSTM1, VTCN1, VWF, WDR97, WFDC1, WNT11, YDJC, ZNF217, ZNF99

Silenced gene: NAV1
